Organism: Mus musculus
Source: Enrichr library Ligand Perturbations from GEO
Set type: genes differentially expressed after treatment with a ligand
Resource: http://www.ncbi.nlm.nih.gov/geo/

Up-regulated or higher (232):
Ncbp2as2, Adissp, Arln, Abhd5, Abracl, Acsl1, Actb, Actg1, Actr3, Adipoq, Adipor2, Agt, Alas1, Angptl2, Anxa11, Anxa6, Anxa8, Ap2a2, Apcdd1, Arf1, Arf4, Arhgdia, Arl2bp, Arpc3, Arpc4,
Arxes2, Asns, Atf3, Atf4, Atp11a, Atp5mk, Atp6v0c, Atp6v0d1, B4galt1, Basp1, Bid, Bnip3, Btg2, Bud31, Calm1, Calm2, Calu, Capn6, Cavin1, Ccl2, Ccl5, Ccl7, Ccl9, Ccn1, Cd14,
Cd151, Cd63, Cdkn1a, Cebpd, Cfl1, Cish, Cited2, Clic4, Cltc, Col4a2, Col6a1, Col6a3, Copz1, Cox6a1, Cox7c, Cp, Csf1, Ctsd, Dnaaf10, Dnaja1, Dnajb1, Dstn, Dusp1, Dynll1, Eef1a1,
Egr1, Egr2, Eif3d, Eif3j1, Ell2, Elovl5, Emp1, Erh, Errfi1, F3, Fads1, Fkbp11, Fkbp5, Fkbp9, Fos, Fth1, G0s2, Gabarap, Gadd45g, Gars1, Gbp7, Ghr, Glmp, Rps18-ps6, Gm11847,
Gm2a, Gnai2, Gnai3, Gpc4, Gpd1, Gspt1, H2-D1, H2-K1, H2-Q7, Hagh, Has2, Hoxd8, Hsp90aa1, Hsp90b1, Hspa5, Hspa8, Hspe1, Hsph1, Id1, Id3, Ier2, Ier3, Ifi35, Igf2, Igfals,
Igtp, Iigp1, Irf1, Irgm2, Itm2c, Junb, Jund, Klf5, Klf6, Lamp1, Ldaf1, Lgals1, Lmna, Lrrc59, Ly6c1, Mcl1, Mdh2, Mgst1, Morf4l2, Mpp1, Mt1, Mt2, Nabp1, Nfkbia, Nfkbiz,
Nid2, Npc2, Nr4a1, Nrep, Ostc, Oxct1, Pdrg1, Phlda1, Phlda3, Pik3r1, Pim3, Plac8, Plk2, Plp2, Pnpla2, Ppa1, Prpf6, Psat1, Psmb8, Pten, Ptges, Ptms, Ptpn1, Pttg1ip, Rgs16,
Rhob, Rnf19b, Rpia, Rpl41, Rps23, Rps24, Scarb1, Scp2, Sdc4, Serp1, Serpina3g, Serpinb6a, Serpinh1, Sft2d1, Slc25a4, Slc39a7, Slc3a2, Slc5a6, Slc7a5, Slirp, Snrp1c-ps2, Snu13, Snx3, Socs1, Socs2,
Socs3, Sod1, Sparc, Sra1, St3gal4, Sun2, Surf4, Tbc1d14, Timm23, Tmem176a, Tmod3, Tob1, Top1, Tspan4, Tuba1c, Tubb5, Tubb3, Tubb6, Txn1, U2af2, Ubc, Ugdh, Uqcrc2, Vegfa, Wdr1,
Xbp1, Ybx1, Ywhaz, Zfp36, Zfp36l1, Zfp36l2, Zfp706

Down-regulated or lower (368):
Pgm2 Rsrp1 Trim28 Pold4 Plpp1 Itih4 Lrp1 Rps17 Bbln Cnih1 Flot1 Sgce Extl3 Slc25a1 Sptbn1 Psma6 Scd1 Ifi27 Akr1a1 Tsc22d1 Serinc3 Pmp22 Fmr1 Fnta Rab5if
Thbs2 Gbp2 Shisa5 Znrd2 Ube2h Marveld1 Mrps34 Prnp Pccb Ndufs3 Ahnak Psma5 Cs Cyp1b1 Rplp0 Cdk2ap2 Lpin1 Morf4l1 Nedd4 Marcks Apoc1 Tst B2m Cidec Tuba1a
Nsa2 Fdps Tkt Rpl21 C4a Rpl37a Cpe Gm15772 Psmc6 Adig Phb2 Sh3bgrl Acaa2 Rps3a1 Hibadh Pcdhga10 Hk1 Ugt1a10 Chd4 Eif4ebp1 Gas1 H3c14 Hpx Scd2 Ndufs2
Tspo Cebpb Cavin3 Bckdhb Ermp1 Slc25a10 Impdh1 Rpl34 Trim25 Rps11 H3f3a Gstm1 Hspa9 Hsd17b12 Rpl10a Mtch2 Wfdc21 Cyp4v3 Stat3 Sdhc Csad GM19558 Higd2a Tmem205 Cxcl12
Tank Acly Dock9 Eif4a2 Gabarapl1 Cat Rpl28 Rnf167 Ddb1 Cpd Rbpms Rps27rt Bnip3l Rpl6 Anxa1 Plin4 Prp2 Psmc2 Pabpc1 Ahcyl1 Mc2r Ywhab Hnrnph1 Ifi27l2a Pgk1
Rmnd5a Suclg1 H2ac6 Raf1 Ppp2r5a Nbr1 Ormdl3 Lpl Timm13 Rps26 Mapk6 Rad21 Bzw2 Rpl19 Hmgcs1 Eef2 Park7 Echs1 Gpi1 Bri3 Dap Gnb2 H2az1 Bcl6 Aoc3
2310061I04Rik Marchf5 Rps16-ps2 Ndufv1 Hspd1 Anxa5 Cxcl5 Cyc1 Pdgfra Tmem134 Nckap1 Atp5f1a Slc6a6 Ldha Ccnl2 Tmco1 Map1lc3b Ccng2 Camp Nampt Rpl13a Ube2g1 AW549877 Iars2 Rps15a
Dnaja3 Postn Rpl36 Spp1 Lrg1 Pcx Gnpat Rpl23a Galnt2 Mdm2 Rps27a Clpp Lcn2 Clk1 Lipe Bcat2 Aldh2 Ptp4a1 Dhrs7b Septin10 Osmr Alad Enpp2 Arih1 Gstp1
Polr2l Ndfip1 Rela Degs1 Anxa2 Adrb3 Itm2b Ltc4s Yif1a Unc50 Rpsa-ps10 Pkd2 Rab9 Ehmt2 Dguok Gas5 Mmp11 Ifitm3 Ech1 Coro1b Mbnl1 Pdha1 Cavin2 Gstz1 Aplp2
Nisch Fbln2 Ndufc1 Ube2b Rps5 Lmo4 Pam Gpam Rbm38 Ctsl Dcn Rgs2 Sfr1 Abcc3 Septin7 Hsd17b10 Retn Tomm7 2210419D22Rik Skap2 Ptma Stmp1 Zc3h14 Naca Uqcr11
Pdcd4 Gcsh H2af-ps2 Clmb Prdx1 Cebpa Qki Rpl7a Hsd11b1 Apmap Reep6 Abca1 Saraf Pcyox1 Rhoq Ypel3 Abhd16a Rarres2 Rasd1 Ralgds Nfkb1 Timm17a Gnas Fasn Trafd1
C3 Rps6 Znfx1 Dbi Cd1d2 Rnf10 Nupr1 Atp5f1c Atp5c1-ps Gm4354 Rps3 Dipk2a Sfxn1 Gng5 Tpp1 Gsk3a Slc12a2 Ewsr1 Idh2 Ndufs5 MARC2 Btg1 Pnrc2 Trnt1 Shc1 Numa1
Dag1 GM19491 C9orf72 Etfb Rplp1 Bckdha Cct7 Sdhd Npm1 Cav1 Ggta1 Rpl27a-ps4 Ctnnb1 Srsf11 Dld Coq9 Sumo3 Ghitm Tbc1d20 Prkar1a Aldoa Skp1 Gm11353 Chpt1 Rin2
Reep5 Rex1bd Cog6 Svil Rpl13 Eif1 Dazap2 Ndufs1 Etfa Ginm1 Hadh Cyp2f2 Mmp14 Gtf2i Rpl37 Rab18 Sqstm1 Rpl18 Wbp1 Hsd17b4 Rnf141 Tmem230 Taldo1 Lonp2 Ubd
Rpl10 Saa3 Fcf1 Pygb Sptssa Stat5a Xlr3b Angptl4 Rnf11 Ndufab1 Col3a1 Prkaca Hadhb S100a6 Cd164 Mef2d Idh1

Set: Growth hormone_mouse_Adipocytes_GDS1489_ligand:171
Study: GDS1489
